# Crizotinib (hydrochloride)_A-172

Organism: Homo sapiens
Source: Harmonizome dataset Tahoe Therapeutics Tahoe 100M Perturbation Atlas
Set type: drug perturbation
Association: gene-drug perturbation associations by differential expression of gene following drug perturbation
Measurement: gene expression by RNA-seq

Crizotinib (hydrochloride) perturbation in A-172 cell line (Tahoe Therapeutics)

Increased expression (100):
KCNMA1, AKAP12, MYH9, FLNA, BHLHE40, SPTBN1, CANX, SERPINE1, TRIO, FNDC3B, TNIP1, ABCA1, SOD2, PALM2AKAP2, SEPTIN9, APP, NFE2L1, PPP1R15A, SQSTM1, LOXL2, FBN1, HSP90AB1, FLNB, CALR, HSPA5,
SPTAN1, HIVEP2, CRIM1, COL3A1, ARHGEF2, HNRNPU, ARHGEF10, KDM3A, TNFRSF10B, L1CAM, ZMIZ1, HNRNPA1, NAV2, ARRDC3, OGA, EGLN1, WDFY1, LDHA, MXI1, COL6A1, DPYSL3, SBF2, CDPF1, CYLD, VIM,
EEF2, HLA-E, ADM, SH3BP2, DSCAM, CD109, DDIT4, IQGAP1, ERRFI1, TNFAIP2, FTH1, DYNC1H1, MDM2, CLU, FAM107B, VEGFA, RPS3, ATP13A3, AMPD3, MBNL2, PLEC, ANKRD33B, BNIP3L, ETS1, SLC22A23,
HNRNPH1, NCOR2, SHB, DENND5A, PDXK, SMG1, OPTN, AHNAK2, SLC39A14, SRRM2, P4HA2, NPM1, PABPC1, SOX9, KLF7, BRD2, DLGAP4, MIMS1, PML, HILPDA, NFIX, YWHAG, ITGB1, RNMT, MIDEAS

Decreased expression (100):
- SPARC (secreted protein acidic and cysteine rich)
- TMSB10 (thymosin beta 10)
- GAPDH (glyceraldehyde-3-phosphate dehydrogenase)
- IGFBP3 (insulin like growth factor binding protein 3)
- MAP1B (microtubule associated protein 1B)
- S100A10 (S100 calcium binding protein A10)
- ADAMTS6 (ADAM metallopeptidase with thrombospondin type 1 motif 6)
- POTEF (POTE ankyrin domain family member F)
- NAV1 (neuron navigator 1)
- SUCNR1 (succinate receptor 1)
- MT2A (metallothionein 2A)
- DIRAS3 (DIRAS family GTPase 3)
- KCNQ5 (potassium voltage-gated channel subfamily Q member 5)
- PLAT (plasminogen activator, tissue type)
- DCBLD2 (discoidin, CUB and LCCL domain containing 2)
- CDH13 (cadherin 13)
- S100A6 (S100 calcium binding protein A6)
- CSTB (cystatin B)
- HLA-B (major histocompatibility complex, class I, B)
- FN1 (fibronectin 1)
- B2M (beta-2-microglobulin)
- LOX (lysyl oxidase)
- TAGLN2 (transgelin 2)
- CACNA2D3 (calcium voltage-gated channel auxiliary subunit alpha2delta 3)
- PODXL (podocalyxin like)
- MX2 (MX dynamin like GTPase 2)
- MT1X (metallothionein 1X)
- TFPI (tissue factor pathway inhibitor)
- SLC39A11 (solute carrier family 39 member 11)
- ABI3BP (ABI family member 3 binding protein)
- PRSS23 (serine protease 23)
- SLC38A1 (solute carrier family 38 member 1)
- CD44 (CD44 molecule (IN blood group))
- DKK1 (dickkopf Wnt signaling pathway inhibitor 1)
- NUCKS1 (nuclear casein kinase and cyclin dependent kinase substrate 1)
- ZC3HAV1 (zinc finger CCCH-type containing, antiviral 1)
- HLA-C (major histocompatibility complex, class I, C)
- ISG15 (ISG15 ubiquitin like modifier)
- MEIS2 (Meis homeobox 2)
- PFN1 (profilin 1)
- CENPF (centromere protein F)
- RSAD2 (radical S-adenosyl methionine domain containing 2)
- CD99 (CD99 molecule (Xg blood group))
- MYADM (myeloid associated differentiation marker)
- IFITM1 (interferon induced transmembrane protein 1)
- SORBS2 (sorbin and SH3 domain containing 2)
- ASPH (aspartate beta-hydroxylase)
- HSP90AA1 (heat shock protein 90 alpha family class A member 1)
- IFI6 (interferon alpha inducible protein 6)
- HSPB1 (heat shock protein family B (small) member 1)
- ITGA2 (integrin subunit alpha 2)
- IFITM3 (interferon induced transmembrane protein 3)
- LY6E (lymphocyte antigen 6 family member E)
- CD59 (CD59 molecule (CD59 blood group))
- ACTG1 (actin gamma 1)
- TUBB4B (tubulin beta 4B class IVb)
- MARCKS (myristoylated alanine rich protein kinase C substrate)
- S100A11 (S100 calcium binding protein A11)
- SMC4 (structural maintenance of chromosomes 4)
- SPDL1 (spindle apparatus coiled-coil protein 1)
- DCLK2 (doublecortin like kinase 2)
- S100A4 (S100 calcium binding protein A4)
- RPL35A (ribosomal protein L35a)
- LRRC17 (leucine rich repeat containing 17)
- KRT81 (keratin 81)
- ARPC2 (actin related protein 2/3 complex subunit 2)
- GNB4 (G protein subunit beta 4)
- IFI16 (interferon gamma inducible protein 16)
- SAMD9 (sterile alpha motif domain containing 9)
- PDE4D (phosphodiesterase 4D)
- PTPN14 (protein tyrosine phosphatase non-receptor type 14)
- CBX3 (chromobox 3)
- YWHAB (tyrosine 3-monooxygenase/tryptophan 5-monooxygenase activation protein beta)
- CDK6 (cyclin dependent kinase 6)
- SEC61G (SEC61 translocon subunit gamma)
- IFIT3 (interferon induced protein with tetratricopeptide repeats 3)
- IMMP2L (inner mitochondrial membrane peptidase subunit 2)
- S100A9 (S100 calcium binding protein A9)
- SEMA5A (semaphorin 5A)
- FLT1 (fms related receptor tyrosine kinase 1)
- CUX1 (cut like homeobox 1)
- IFI27 (interferon alpha inducible protein 27)
- CHCHD2 (coiled-coil-helix-coiled-coil-helix domain containing 2)
- DLG1 (discs large MAGUK scaffold protein 1)
- LMNA (lamin A/C)
- CDH2 (cadherin 2)
- COL8A1 (collagen type VIII alpha 1 chain)
- RPL28 (ribosomal protein L28)
- LGALS1 (galectin 1)
- CYTH3 (cytohesin 3)
- FNDC3A (fibronectin type III domain containing 3A)
- TPM1 (tropomyosin 1)
- PBX3 (PBX homeobox 3)
- RPS6KC1 (ribosomal protein S6 kinase C1)
- PDIA3 (protein disulfide isomerase family A member 3)
- IFIT2 (interferon induced protein with tetratricopeptide repeats 2)
- PPIB (peptidylprolyl isomerase B)
- DGKG (diacylglycerol kinase gamma)
- IL1RAPL1 (interleukin 1 receptor accessory protein like 1)
- TPT1 (tumor protein, translationally-controlled 1)
